Organism: Homo sapiens
Source: Harmonizome dataset LINCS L1000 CMAP Signatures of Differentially Expressed Genes for Small Molecules
Set type: small molecule perturbation
Association: gene-small molecule associations by differential expression of gene following small molecule perturbation
Measurement: gene expression by L1000 assay

Increased expression (35):
- 1060P11.3
- ADM (adrenomedullin)
- ATF3 (activating transcription factor 3)
- BHLHE41 (basic helix-loop-helix family member e41)
- BNIP3L (BCL2 interacting protein 3 like)
- BTG2 (BTG anti-proliferation factor 2)
- DDIT4 (DNA damage inducible transcript 4)
- EGLN3 (egl-9 family hypoxia inducible factor 3)
- ENO2 (enolase 2)
- FHL1 (four and a half LIM domains 1)
- GOLGA8A (golgin A8 family member A)
- GPI (glucose-6-phosphate isomerase)
- GULP1 (GULP PTB domain containing engulfment adaptor 1)
- HILPDA (hypoxia inducible lipid droplet associated)
- HK2 (hexokinase 2)
- ID4 (inhibitor of DNA binding 4)
- LOX (lysyl oxidase)
- MAFF (MAF bZIP transcription factor F)
- MFAP5 (microfibril associated protein 5)
- NANOG (Nanog homeobox)
- NID2 (nidogen 2)
- NPTX2 (neuronal pentraxin 2)
- P4HA1 (prolyl 4-hydroxylase subunit alpha 1)
- P4HA2 (prolyl 4-hydroxylase subunit alpha 2)
- PELI1 (pellino E3 ubiquitin protein ligase 1)
- PFKFB3 (6-phosphofructo-2-kinase/fructose-2,6-biphosphatase 3)
- PGK1 (phosphoglycerate kinase 1)
- PGM1 (phosphoglucomutase 1)
- RGS5 (regulator of G protein signaling 5)
- SLC2A1 (solute carrier family 2 member 1)
- SLC2A3 (solute carrier family 2 member 3)
- VEGFA (vascular endothelial growth factor A)
- VIM (vimentin)
- VLDLR (very low density lipoprotein receptor)
- ZW10 (zw10 kinetochore protein)

Decreased expression (20):
- ADI1 (acireductone dioxygenase 1)
- AURKA (aurora kinase A)
- CCL19 (C-C motif chemokine ligand 19)
- CENPA (centromere protein A)
- CENPF (centromere protein F)
- CXCL13 (C-X-C motif chemokine ligand 13)
- DKK1 (dickkopf Wnt signaling pathway inhibitor 1)
- DLGAP5 (DLG associated protein 5)
- GATA3 (GATA binding protein 3)
- GPSM2 (G protein signaling modulator 2)
- KIF14 (kinesin family member 14)
- KIF20A (kinesin family member 20A)
- KRT10 (keratin 10)
- MMP7 (matrix metallopeptidase 7)
- PLK1 (polo like kinase 1)
- TACSTD2 (tumor associated calcium signal transducer 2)
- TOP2A (DNA topoisomerase II alpha)
- TPX2 (TPX2 microtubule nucleation factor)
- UBE2C (ubiquitin conjugating enzyme E2 C)
- UBE2S (ubiquitin conjugating enzyme E2 S)

Set: BRD-K72615639_-666_MCF7_6.0_h_10.0_um
